Organism: Homo sapiens
Source: ChEA3 benchmark signatures
Content: genes that go down after a single transcription factor is knocked out, knocked down or overexpressed (GEO study)

Genes (198):
VDAC1, SYNCRIP, HMGA1, EWSR1, SLC1A5, PLPP6, FABP5P11, HSPA5, EIF5A, H3-3B, SNRPB, ATAD2, ALDH1A3, MYL12A, CCNB1, MT-ND2, CSNK2A2, CDC20, MORF4L2, U2AF2, MCM6, MRPL12, DLAT, EEF1A1, SLC16A3,
CDC42, MALL, FAM3C, EEF1A2, ERH, ATP2A2, YWHAH, CIAPIN1, PTMA, MAL2, PPIB, DBN1, FUS, KDELR1, TRMT112, WARS1, TPX2, NUCKS1, FKBP1A, EIF4B, HMGN2, HSP90B1, GOT2, PHLDA1, HSPE1,
RAD23B, ATF4, SLC7A5, ACTG1, CAND1, BUB3, CHCHD2, TUBA1B, HSPA4, TLE5, PTGES3, RPL35A, EIF3C, MT-CO1, HMGB1, ACTB, H2AZ1, DDX39B, TOMM20, SEPTIN9, RMRP, PRELID1, RCC1, SLC25A39, LMAN2,
MRPS23, NDUFS5, EPCAM, ARHGDIA, MT-ATP8, PLK1, TMED10, PDIA3, LSM3, PGAM4, HSP90AA1, HNRNPD, CYC1, RPL17, C1QBP, CAPN1, CBX1, EZR, RPN1, MYBL2, RRM2, MALT1, PDIA4, OAT, MAD2L1,
METTL9, NPM1, NOMO2, PKM, RPL22L1, NUP50, BSG, RAD21, RPS24, CYP24A1, STT3B, EREG, HNRNPK, XRCC6, CCT4, PCBP2, EIF3CL, KPNB1, HNRNPC, TOMM22, PRKACB, ALYREF, YWHAZ, RANBP1, SERBP1,
CBX3, PSMD3, PSME3, CSNK1A1, NPM3, CLIC1, HNRNPL, MSX1, IER3, DHCR24, HNRNPDL, TUBB2A, CALU, RPL35, CCT6A, PUF60, HNRNPA2B1, USP22, CYB5B, HNRNPA1, MCM7, PHB2, LMNB2, TMED2, DDOST,
KITLG, TXNDC5, TNPO1, SFXN1, RAB1A, HMGB2, RPS8, CDC6, MPDU1, PHLDB2, SUMO2, PRDX3, SRSF2, HMGN1, HDGF, TYMS, SRSF3, SET, HSP90AB1, YWHAE, ITPRID2, SSRP1, EIF5, HSPD1, MTRNR2L12,
LSM4, UNG, STOML2, MORF4L1, CCT5, MRPL49, PTGES2, MCMBP, MTRNR2L8, TFDP1, SLC22A5, VAPA, USP39, SHC1, SELENOF, MRPL37, RPS15, MAPRE1, RAD23A, BZW1, SLC25A10, PPP1R14B, EIF4G1

Experiment: GLI1 SIRNA HCT116 HUMAN GSE57871 8HR RNASEQ DOWN
